Organism: Homo sapiens
Source: Enrichr library LINCS L1000 Chem Pert
Set type: genes differentially expressed after treatment with a drug or compound
Resource: https://clue.io/

Up-regulated or higher (106):
IGKV1-5, RHOBTB3, ME1, NEU1, TPP1, MXI1, KLF6, CAPN2, ALAS2, CTSB, IGKC, NFIL3, HOMER3, EIF4EBP1, INSIG1, RAP1GAP, GCLM, MICAL1, TSKU, ALDOA, LAMP1, IGKV4-1, FZD5, SLC3A2, TIMP1,
DUSP3, MMP9, PDZK1IP1, GCLC, PSAT1, SCD, PHGDH, CCL5, SOX9, SQLE, AQP3, RRAGD, CD9, IGHM, ABHD4, RAB32, FN1, TSC22D1, DUSP1, HBD, TGFBI, IFRD1, PSAP, CBS, GRN,
NPIPA1, NUPR1, RUNX3, LCN2, ITGB5, DDIT3, RGS1, SLC7A1, EPHX1, ACKR3, IL7R, CTSA, ASNS, VCAN, IMPA2, FADS2, SLC7A11, VEGFA, GUSBP11, CYP1A1, HTATIP2, CD8A, HOOK2, PRKAG2, ATP2B1,
FTH1, IL6R, RPS6KA2, HMOX1, S100A2, SLC6A8, GDF15, HMGCS1, CTSL, ADM, DDIT4, TRIM16, UPF3A, AKR1C2, TXNRD1, MSMO1, H1-0, PHYH, FADS1, PRUNE2, PCK2, DUSP4, RHOQ, SQSTM1, FTL,
IFI30, RGCC, TUBB2A, EPAS1, ACSL1, VAT1

Down-regulated or lower (80):
ADH1B, ADIRF, AGR2, ANK3, ARHGDIB, ASCC3, ASPN, BAG3, BTG3, C2CD5, C3, C4BPA, CCNE2, CDH11, CDK1, CILP, CLEC2B, COL3A1, COL4A5, DCN, DCPH1, DLC1, DNAJC12, DPYD, EED,
ELOVL2, EMG1, EPHA3, ESR1, ETNK1, F3, FABP7, FXYD3, GHR, GJA1, HLA-DQA1, HLA-DQB1, HPGD, ISOC1, ITPR1, LUM, MAPK1IP1L, MGP, MREG, MSMB, MYCBP, NOLC1, NR2F1, NR2F2, NRIP1,
PBX1, PDGFRA, PEG10, PLAT, PLS1, PLS3, POLE2, PRKCD, PXMP2, RAD51AP1, RAD51C, RECQL, RFC2, RGS4, SELENOP, SERPINA3, SFTPA2, SHC1, SLC75A1, SPDEF, SRSF7, TFF1, TFPI2, TMEM126B, TMEM243,
TSPAN13, TSPAN6, TSPAN8, UBE2N, UGT2B15

Set: LJP007 MCF7 24H-dacomitinib-10
